doxorubicin homo sapiens gpl96 gse12972 chdir
Homo sapiens, Enrichr library Drug Perturbations from GEO 2014

Study: GSE12972
Set type: genes differentially expressed after treatment with a drug or compound
Resource: http://www.ncbi.nlm.nih.gov/geo/

Up-regulated or higher (76):
- ANXA2 (annexin A2)
- ANXA5 (annexin A5)
- APOD (apolipoprotein D)
- ARPC2 (actin related protein 2/3 complex subunit 2)
- ASPN (asporin)
- ATF4 (activating transcription factor 4)
- CCDC73 (coiled-coil domain containing 73)
- CHI3L1 (chitinase 3 like 1)
- CXCL10 (C-X-C motif chemokine ligand 10)
- CXCL8 (C-X-C motif chemokine ligand 8)
- CXCL9 (C-X-C motif chemokine ligand 9)
- EIF1 (eukaryotic translation initiation factor 1)
- FAS (Fas cell surface death receptor)
- FTH1 (ferritin heavy chain 1)
- FTH1P5 (ferritin heavy chain 1 pseudogene 5)
- GBP1 (guanylate binding protein 1)
- GEM (GTP binding protein overexpressed in skeletal muscle)
- GHITM (growth hormone inducible transmembrane protein)
- GPNMB (glycoprotein nmb)
- GPX1 (glutathione peroxidase 1)
- H3-3B (H3.3 histone B)
- HBA1 (hemoglobin subunit alpha 1)
- HBA2 (hemoglobin subunit alpha 2)
- HBB (hemoglobin subunit beta)
- HCG_39912
- HSD11B1 (hydroxysteroid 11-beta dehydrogenase 1)
- HSPA1B (heat shock protein family A (Hsp70) member 1B)
- HSPA6 (heat shock protein family A (Hsp70) member 6)
- ICAM1 (intercellular adhesion molecule 1)
- ID1 (inhibitor of DNA binding 1)
- ID2 (inhibitor of DNA binding 2)
- ID2B (inhibitor of DNA binding 2B (pseudogene))
- IL24 (interleukin 24)
- IL6 (interleukin 6)
- LGALS1 (galectin 1)
- MMP1 (matrix metallopeptidase 1)
- MMP3 (matrix metallopeptidase 3)
- NNMT (nicotinamide N-methyltransferase)
- PI3 (peptidase inhibitor 3)
- PLA2G2A (phospholipase A2 group IIA)
- PMAIP1 (phorbol-12-myristate-13-acetate-induced protein 1)
- PTGS2 (prostaglandin-endoperoxide synthase 2)
- RIPK2 (receptor interacting serine/threonine kinase 2)
- RND3 (Rho family GTPase 3)
- RPL12 (ribosomal protein L12)
- RPL17 (ribosomal protein L17)
- RPL22L1 (ribosomal protein L22 like 1)
- RPL24 (ribosomal protein L24)
- RPL37A (ribosomal protein L37a)
- RPS19 (ribosomal protein S19)
- RPS20 (ribosomal protein S20)
- RPS27 (ribosomal protein S27)
- RPS27L (ribosomal protein S27 like)
- S100A10 (S100 calcium binding protein A10)
- S100A11 (S100 calcium binding protein A11)
- SAT1 (spermidine/spermine N1-acetyltransferase 1)
- SDCBP (syndecan binding protein)
- SEC61G (SEC61 translocon subunit gamma)
- SERPINB2 (serpin family B member 2)
- SERPINE2 (serpin family E member 2)
- SFRP4 (secreted frizzled related protein 4)
- SOD2 (superoxide dismutase 2)
- TAC1 (tachykinin precursor 1)
- TAGLN (transgelin)
- TAGLN2 (transgelin 2)
- THBS2 (thrombospondin 2)
- THRC
- TMSB10 (thymosin beta 10)
- TNFAIP3 (TNF alpha induced protein 3)
- TNFAIP6 (TNF alpha induced protein 6)
- TNFAIP8 (TNF alpha induced protein 8)
- TNFRSF10B (TNF receptor superfamily member 10b)
- UBD (ubiquitin like modifier D)
- VCAM1 (vascular cell adhesion molecule 1)
- VDAC3 (voltage dependent anion channel 3)
- WARS1 (tryptophanyl-tRNA synthetase 1)

Down-regulated or lower (107):
ACTB, ACTG1, ADAMTS1, ADM, AKR1C1, BTF3, C6orf62, CCT2, CD164, COL1A2, COL6A1, CORO1C, CTDSP2, CXCL1, DIPK1A, DLK1, EEF1G, EIF3C, EIF3CL, ENPP2, EPS8, FAM3C, FLRT2, FST, GAPDH,
GDF15, GJA1, HLA-B, HLA-C, HLA-G, HNRNPA1, HNRNPA1P10, HSP90AA1, HSPA1A, IGFBP3, IGHG3, IGHM, IGHV1-69, IGK, IGKC, IGKV1D-13, IGKV1OR2-108, IGKV4-1, IGL, IGLC7, IGLJ3, IL13RA2, INS-IGF2, ITM2A, KDELR3,
LIMS1, LOC100126583, LOC652493, LOC729998, LPXN, MAGED1, MEST, MFAP5, MLIP, MMP2, MT1E, MT1H, MTCH1, NACA, NDP, NONO, NREP, OGT, OS9, PABPC1, PABPC3, PCBP2, PPIA, PTN, RACK1,
RPL13, RPL13A, RPL18AP3, RPL22, RPL3, RPL39, RPL4, RPLP0, RPS12, RPS16, RPS18, RPS2, RPS23, RPS6, S100A4, SELENOP, SEMA3C, SET, SGK1, SPARC, SPARCL1, SUB1, TFPI, TIMP1, TMEM18,
TPT1, TUBA1B, TUBB, TXNIP, TXNL4A, UBA52, VCAN
